# HHEX

Organism: Homo sapiens
Source: Harmonizome dataset LINCS L1000 CMAP CRISPR Knockout Consensus Signatures
Set type: gene perturbation
Association: gene-gene associations by differential expression of gene A following perturbation of gene B
Measurement: gene expression by L1000 assay

hematopoietically expressed homeobox. This gene encodes a member of the homeobox family of transcription factors, many of which are involved in developmental processes. Expression in specific hematopoietic lineages suggests that this protein may play a role in hematopoietic differentiation. [provided by RefSeq, Jul 2008] (NCBI Entrez Gene Database, 3087)

Increased expression (249):
POSTN, CDC20, HERPUD1, S100P, GPC3, TAGLN, FABP7, HOPX, FGF13, EDNRB, TLR4, IGFBP4, PLK1, TIMP3, TPM4, CADM1, HS2ST1, ID3, PLCB1, TPBG, ACTA1, IRF8, SPRY2, NELL1, TGFBR2,
TTN, COL1A1, DPYSL2, IPO5, RPS4Y1, TGFBI, HAS2, COL6A3, GSTA4, FABP5, PLSCR3, KIF20A, ENPP2, DHRS2, NEK7, HSPB8, MDFIC, MMP1, COL6A2, BTBD3, ID4, RCAN2, P2RY14, CCNA2, ARID4A,
RDX, PRKD3, COG7, STK17A, ASAP1, BEX1, FABP4, TPPP3, AQP3, SRP72, FRZB, ITGA6, CKS1B, ID1, SELENOP, TRMT11, FSTL1, DLGAP5, SPARCL1, CTSH, LIMA1, AKAP8, PHACTR2, HEY1, SLC39A6,
ADGRF5, THBD, BCAT1, CCND2, MSX1, SDC2, APOA2, ACADL, TACSTD2, SKAP2, SUMO3, DMD, IMPA2, LDB2, KCTD12, MELK, CALML5, ADAT1, DLG1, CTNNAL1, TNNC1, USP13, COL4A2, NAE1, PTPRN2,
CXCL14, CDC42, PPARG, ALCAM, TCTA, TBL1X, NKX2-2, ADAMTS1, ASPM, KIF14, PMF1, ITM2A, RADX, SUB1, EML4, SLC2A3, PRC1, DYNLL1, ATP8A1, MAD2L1, CD99, PERP, KLHL41, NAAA, SNX7,
CACYBP, NFATC3, PPP2R1B, ATP6V1D, MCM5, PPP4R3A, SEPTIN7, AGT, NR3C1, NELL2, ZNF266, DKK2, S100A10, RHOA, GAS2, PAFAH1B1, CA2, SLIT2, CSK, CD36, POLE2, NCK1, KANK2, ID2, EMID1,
IL6ST, FUBP1, CBFB, MAN2A1, TOP2A, NFASC, DONSON, TLE4, RAMP3, KLF5, PSIP1, PGAM1, RBMS1, CDH11, AURKB, PTGER3, TMEM204, ABCB1, MPZL2, RCAN1, CSTA, GNG11, HACD2, MAN1A1, THAP12,
GRB14, TSPAN8, PPID, SLC19A2, CBX1, FCGRT, HS3ST1, TNNI2, NR2F1, NETO2, SMYD2, VOPP1, KPNA3, SPC25, SMARCA1, CTSZ, ENPEP, GASK1B, ETV1, ADGRG2, HEBP2, AKAP7, NID1, IFI16, TFF3,
KRT17, MARCKSL1, SETBP1, PER3, IVNS1ABP, SEPTIN10, ARPC5, MCM2, MEN1, TACC1, RIOX2, HSDL2, AMD1, ACTC1, SPRED2, PLPP1, DMAC2L, CHRDL1, SH3BP4, RAB32, AKR1C2, KDM5D, NDNF, DNAJC10, BCLAF1,
IFNGR1, LTF, TCF4, CALCRL, AHR, ALDH1A2, HSP90AA1, CCNB1IP1, FZD5, RBPJ, PLVAP, AKAP13, CHKA, GRIA2, FZD7, SET, COMMD10, ACAA2, ELP1, ANXA5, CDCA3, ABCG1, SPRR1B, TCAF1

Decreased expression (249):
TIMM22, SSBP2, WDR7, LCN2, PRKAR2B, FTH1, EIF5A, ASS1, MT1E, DNAJC12, CFB, ALOX5, PDZK1IP1, CARMIL1, BMP4, PDGFRL, FIS1, GREM1, OLFM4, MYB, MT1G, MXI1, CLU, NUPR1, IFITM1,
BIK, VNN1, H2AC6, ROBO1, PDCD4, XIC, BBX, SLC7A8, VAMP8, MT1X, PRG2, EFNA1, AOC1, DIPK1A, DNAJA3, ZNHIT1, AHNAK2, UROD, XPO7, GPRC5A, CD9, GRB7, HSPA1A, NMU, MICAL2,
PFKM, COMP, PON2, SCPEP1, SIK1, OAT, MZB1, SERPINA3, STXBP2, CRYM, MRPS16, CSF2RB, H2BC5, OXA1L, DAXX, CA12, YPEL5, BBLN, MTUS1, RNASE1, ISG20, FAM117A, KIAA0930, SERPINB9, NCDN,
ASPN, TEX10, SORT1, MYH10, WT1, MMP12, HSPA2, MT1F, IGLL1, VTCN1, IKBKE, SUSD4, DEPTOR, CSGALNACT1, SAT1, PF4, CXCL10, CDKN1B, SPOCK1, AMIGO2, NRIP3, TNFSF4, UBE2L6, ACSM3, CEACAM7,
ZMYND8, SFRP4, CD4, ZCCHC2, CCL20, WBP2, COL11A1, ATP6V1F, MICU1, RSAD2, MKRN1, AK4, JCHAIN, MCTP1, GNA11, SQSTM1, PHLDA2, AGO3, GALNT7, BTK, MT1HL1, AKAP12, CREBL2, BMX, MBOAT7,
ETHE1, IPO13, IDO1, BTG2, SIRT3, CD27, GHITM, SND1, SNHG32, TM9SF3, DYRK4, CYBB, CD38, ATP10B, CERS6, LIN37, GPX4, GLUL, DDIT4, IFIH1, GPI, TFR2, SCUBE2, KCNS3, CLCA1,
REPIN1, SLC35D1, SULF1, NPAS2, TXNL1, ACOX2, ZG16, RRAGA, SLC2A1, STON1, C3AR1, ZNF395, F3, EXOSC4, RAI14, DEPP1, MPP1, IL15, FPR1, MAMLD1, GPX1, SLC26A2, NARS1, PTPRD, GANAB,
SRPK1, S100A8, BPHL, BAMBI, MT1H, KRT15, SLC12A2, F5, RAB6B, CAPN1, MINPP1, AXL, CHPT1, PNMA8A, LYL1, RNF167, IDH1, SARS1, TXNL4B, PBXIP1, RGS20, PFKFB3, PHACTR1, ERGIC3, CIAO3,
ABCC1, CNOT4, PSAP, CYBRD1, SLC44A4, IL15RA, TNIK, TFDP2, TMEM35A, GFPT2, TCIM, DEFB1, TBL2, TMEM59, ECM2, SDC4, LRRC15, COL10A1, FAXDC2, CHST1, CTSA, SPTA1, ANO1, FCGBP, HIGD2A,
ERAP1, HTRA1, TPM2, KLK10, PCP4, MYT1L, RPS27L, SOX9, GRINA, EEF1D, EHF, SRC, CSF1, GPC4, PRELP, HMGA1, APOC1, UBXN1, IFI30, LEFTY1, PRKACB, SEMA3C, AZU1, GTF2F1

Link: https://ncbi.nlm.nih.gov/gene/3087
